Organism: Homo sapiens
Source: Harmonizome dataset LINCS L1000 CMAP CRISPR Knockout Consensus Signatures
Set type: gene perturbation
Association: gene-gene associations by differential expression of gene A following perturbation of gene B
Measurement: gene expression by L1000 assay

Increased expression (249):
IFI27, TNFSF10, CA2, HSPA1A, IFIT1, ISG20, ATF3, FABP5, IFIT3, MX1, CXCL10, RSAD2, ANXA3, IFI44L, BIRC3, AKAP12, SERPINB2, GPRC5A, KLK10, COG7, RELB, TM4SF1, KRT14, ANXA1, CRYAB,
CXCL11, ALDH1A1, CSTA, S100A9, HMOX1, KLF6, FIS1, RGCC, SAMD9, HSPB1, OAS1, CDKN1A, RTP4, CXCL13, TRIM22, CD55, ISG15, EIF5, CXCL8, SLC16A1, ATP6V1C1, OAS3, OAS2, MX2, IFI6,
S100P, SRC, GCH1, MALL, RBMS1, MYO1B, CAV2, MYRF, SERPINB1, TRAM1, ITGA6, SLC31A2, KRT81, HSPA2, KLK6, GRAMD2B, MYOF, IRF1, EMP1, ADAM10, AKR1C3, GAB2, SPATS2L, GCNT3, DEFB1,
DKK1, TP53I3, PTGER4, EZR, XAF1, NFKBIA, IRF7, CFB, PPP1R15A, SAT1, AK4, NMD3, OPTN, MYC, IFIH1, ABLIM1, IL32, IFI44, PMAIP1, CCL20, RIPK2, ME2, MAP1LC3B, GABRP, MVP,
FXYD3, KRT7, MFAP5, IRF9, AREG, FABP4, PHF11, MYO1C, RIGI, IFNGR1, SP100, XIC, MCL1, F2RL1, GOLT1B, ELL2, SP110, CYP4B1, TSPAN1, MAFF, LAMC2, HSP90AA1, POLDIP2, BTG3, DHRS9,
THBS1, SOD2, RSL1D1, SULT1C2, PLSCR1, MED6, ANXA2P2, KLF4, IL15, RRAD, HSPD1, AGPS, HTR2B, ZNF706, GPX2, BTG2, HSPB8, OASL, CCNG2, HERC6, IL18, CXCL2, MME, TRIM16, PRNP,
USP18, REEP5, H2BC5, LGALS3BP, UBE2B, IL15RA, ADAMTS5, DNAJB9, HSPA6, MMP10, RAB1A, LAMA3, NAB1, ZBED2, SLPI, DEPP1, HBP1, TIPARP, UBE2L6, TNFAIP2, IL1A, USP15, CEACAM6, MSMB, PARP12,
MPHOSPH8, RIOK3, MARCHF7, ADIRF, ANXA2, MARCKS, OGFRL1, NUPR1, IL1RN, MARCHF5, ASNS, CLDND1, IER5, CLIC5, STOM, EGR1, RAB11FIP1, INPP4B, PI3, CFD, KLK7, ANO1, CASP7, RTCA, PTHLH,
DUSP5, GSTP1, CCN2, KLF7, B3GNT2, MNAT1, TSPAN3, MYBPC1, ABCG2, KRT17, CPM, MRPL18, MS4A4A, LAMB3, NOLC1, TANK, ACTR10, SSR3, JPT1, BIK, AZIN1, FOSL2, EMX2, CAV1, COG5,
SPTBN1, CSRP3, KLK8, NT5E, CLCA4, TMEM140, TNFAIP8, UCK2, GADD45A, CLDN8, PTEN, STXBP6, STX12, CDK7, CORO1C, MECOM, BCL2A1, GABPB1, AIM2, IMPA1, EXOC5, REL, TRIP6, GNA13

Decreased expression (250):
RPS4Y1, HS2ST1, PCP4, METRN, DEGS1, RAPSN, BCHE, FASN, TMEM158, IGFBP5, GPSM2, CHI3L1, ZIC1, TARDBP, CCNF, APMAP, SSBP2, BGN, PCCA, PRRC2A, DHFR, TNC, TECR, NRGN, SLC37A4,
PDLIM3, SCG5, LEPR, GSTT1, FGFR3, FOXM1, MAN1A2, DACH1, PDE10A, MPHOSPH9, PCSK1, COL1A2, PTMS, OLFM4, PRUNE2, WDTC1, SIRT3, DPYSL3, FABP1, GRIA2, VDAC3, SPINK2, CCND2, GNAS, PRDX2,
PIMREG, ICMT, LBR, IDH2, KDM5D, FLOT2, CRLF1, STEAP3, CIT, NRN1, REEP1, MAP3K5, CDC7, DLK1, FADS1, PSD3, ABHD6, DIRAS3, LMNB2, SERPINA7, MAZ, HMGB3, CTSK, AKR1B1, NR2F1,
GGCT, IPO9, DHCR24, CYP2A6, INSIG1, PIK3R1, ANXA6, TSPAN12, GGA1, PTCH1, HGSNAT, SPARC, AKAP7, CD320, KIF18B, H2AX, ATP1A1, SPTSSA, DGKZ, MYBL1, SUCLG2, SRPX, DNASE1L3, KCND3, WFS1,
MTA1, TPI1, COL9A2, TROAP, IGFBP1, RPA1, A2M, KIF20A, C4BPA, NUCKS1, PKM, NUSAP1, CCL21, VTCN1, SEMA4C, PSRC1, TNKS, LDOC1, NVL, CRIP2, ENO2, NT5DC2, MAP7, ABCA2, COL6A1,
COL6A2, DGCR8, TAF15, GPM6A, SNX7, NSD2, POLR2L, HMG20B, DCXR, BRCA1, ZNF580, SLC3A1, RNF167, HAMP, GTSE1, P4HB, TOP2A, SGSM2, BIRC5, PLAAT1, TMSB15A, NUCB1, MTARC1, FAM120A, SLC25A14,
CCDC47, MMP9, PCYOX1L, AGPAT1, ABHD2, GLS2, ABCC4, CPS1, IL13RA2, MARCKSL1, SKIC2, CDCA4, SREBF1, PPA2, ARHGAP33, TIMELESS, ATP6V0A1, KANK2, COPS7A, KCNN2, HMGN5, ATP8A1, TCEA2, PLK1, ADGRA3,
GBE1, ACAT2, MYBL2, LPCAT1, CRYM, TLN1, PDGFRA, ADCY1, CEBPA, RERE, GRB14, GSTM3, SSX2IP, HYOU1, DDAH1, OLFM1, NSMF, CBR4, HADHA, NANOG, ANGEL2, RAB26, FARP1, MAOA, XPO7,
MMUT, HNRNPA3, CBX5, PCGF2, SPCS3, NRSN2, CBS, EHHADH, SFTPA2, AGPAT5, FUS, TGFB1, EPHB2, APLP2, ARHGEF9, SLC27A5, THYN1, NPTX1, CEP70, DDX11, BNIP3, ZNF329, SCAMP4, KIF15, CCNB2,
PCSK1N, ESR1, LONP2, CLSTN1, AP2S1, PAFAH1B3, PRKACB, SNCA, PTP4A2, AHSG, CNR1, LRBA, SLC35E2B, RDH16, SV2A, HNRNPUL1, EIF1AY, LTBP2, SLC22A1, SLC5A6, CEP57, PLCB3, TUBB4B, CNNM3, ATG4B

Gene list: DEDD
death effector domain containing. This gene encodes a protein that contains a death effector domain (DED). DED is a protein-protein interaction domain shared by adaptors, regulators and executors of the programmed cell death pathway. Overexpression of this gene was shown to induce weak apoptosis. Upon stimulation, this protein was found to translocate from cytoplasm to nucleus and colocalize with UBTF, a basal factor required for RNA polymerase I transcription, in the nucleolus. At least three transcript variants encoding the same protein have been found for this gene. [provided by RefSeq, Jul 2008] (NCBI Entrez Gene Database, 9191)
Link: https://ncbi.nlm.nih.gov/gene/9191
